Gene set: PHB2
Species: Homo sapiens
Database: Harmonizome dataset LINCS L1000 CMAP CRISPR Knockout Consensus Signatures
Description: prohibitin 2.  (NCBI Entrez Gene Database, 11331)
Link: https://ncbi.nlm.nih.gov/gene/11331
Set type: gene perturbation
Association: gene-gene associations by differential expression of gene A following perturbation of gene B
Measurement: gene expression by L1000 assay

Increased expression (250):
ASNS CHAC1 PCK2 STC2 PSAT1 S100P DDIT4 TRIB3 SLC7A11 ASS1 CBS SLC7A1 XBP1 PHGDH GARS1 YARS1 TFF1 WARS1 CEACAM5 SHMT2 XPOT IARS1 SLC38A1 SLC1A4 ATF4
DDIT3 SARS1 VEGFA TSC22D3 LCN2 CTH ARHGEF2 IFITM1 SLC7A5 MARS1 IFI44L CEBPG SIRT3 CEACAM6 GDF15 AARS1 LEF1 MOCOS S100A12 NUPR1 INHBE CFB LYZ SERPINB1 PYCR1
AGR2 NARS1 SNHG32 TARS1 EIF4EBP1 ZMIZ1 SLC3A2 GRB10 GTPBP2 DDR2 SMAD3 ABLIM1 CARS1 IFRD1 NID2 SEL1L3 G0S2 MTHFD2 DNAJC12 VLDLR PSPH ENPP1 CDH11 GRIA2 OGT
MX2 LGR5 TGIF1 TBC1D16 IFITM2 MX1 SH3YL1 NTS IFIT1 EIF2S2 OLFM4 DUOX2 TRIB2 COL11A1 GPX2 RSAD2 GTF2IRD1 EPRS1 AKR1C3 CCPG1 AREG HERC6 RPS6KA2 SCG5 CXCL11
KLF9 MET LCK ZSCAN18 VSNL1 TRIM22 SLC7A8 XAF1 WIPI1 JCHAIN KAZN FABP1 RPIA DDAH1 IRF9 REG3A NMRK1 DDX60 VPS13C PCOLCE HSPA13 XYLT1 THAP9-AS1 PPM1H CYFIP2
KCNE4 MID1IP1 EPHB2 SLC1A5 ZNF91 STK39 PTCH1 SERPINA1 NFIL3 DEFA6 MED13 SULF1 ADIRF CLIC4 AOC1 ATP10B SERPINB2 OAS1 CNTN1 TFF3 RSL24D1 CLC LARP6 CADPS2 GREM1
IFITM3 CDH17 PDGFD ALDH1A1 KRCC1 PHACTR2 ZCCHC8 PXDN SYT1 RCAN1 ETS2 TCN1 GSE1 CCDC92 JMJD1C IFI44 ASAP2 MBNL2 SYBU PTP4A2 CEMIP LOX SPOCK2 ABCC5 GSAP
IGFBP1 LAMB1 H1-0 HBD DPEP1 KRT20 NAV2 R3HDM2 MTMR11 TIMM9 RCBTB1 REG1A SPG11 SMC6 NELL2 ST6GALNAC2 KLRK1 BLNK LRRC8D PLBD1 OAS2 KLF2 DEFA5 HAX1 ACSL5
COMP RNF43 FAM120A CUX1 CPT1A CEBPB TRIO PITX3 CPE MICAL2 POU2AF1 MFAP5 UPF3A PCK1 ABAT HEPH KANK1 ABCA2 ALDH1A3 CLCN4 DMTF1 RGS5 NAV3 IFI27 SRC
ELP1 GOT1 ARHGAP5 EIF1 PPP2R5C PTK2 TMEM106B TRPA1 MARCKSL1 UPF3B APOL6 SKAP2 TRIM37 NIBAN1 HNRNPA1 EPB41L4B NEAT1 SELE APPBP2 PFN2 S100A6 CDC42BPA PCMTD2 LGALS4 TRPS1

Decreased expression (249):
HSPA1A, FABP7, HPGD, HOPX, TMEM45A, TAGLN2, RAMP1, NLRP2, RTN2, H2AX, BAD, SLC1A1, TGM2, CLU, CLDN8, CES1, TFPI, CDCA4, EIF4G1, LCP1, CD44, SDC4, MEIS2, CRELD2, SLC43A3,
UBE2S, MYBPC1, SPARCL1, CD59, CXADR, CASP2, ATOX1, KRT7, HSPA8, BAMBI, COCH, ERGIC2, TMEM158, DEGS1, CDC42, EDN3, CST6, CETN2, NSDHL, TFRC, HSPB1, BHLHE41, AK4, MAGEA3, RDX,
PLK1, HSPB8, FASN, TMEM100, NCALD, PAPSS2, EMP3, MED6, EXT1, CADM1, TNFSF10, ABCG2, CSRP2, SLPI, KDM3A, COL6A2, TKTL1, CYTL1, IDI1, MEF2C, GUCY1A1, C1orf115, SFTPC, ID3, BCAP31,
MAGEA12, DMD, CCNE2, REEP1, MSMB, PON2, TUBB2A, EGR3, RRM2, PSMC1, CDC25A, POLE2, CCL2, FZD5, TUBB4B, SNRNP25, HSPA6, FEN1, IGF2BP3, GRB14, LORICRIN, CPM, MSMO1, PSMC3, SCGB2A1,
ANOS1, FLNA, TMEM87A, WWTR1, HSPE1, CHP1, FASTKD5, NUSAP1, ADISSP, MAGEA1, HMGN3, RRAD, P4HB, ACTG2, ALOX15B, BANF1, NT5DC2, ARL6IP5, SERPINA3, AQP3, COL7A1, REEP5, PCOLCE2, AP1S1, UBE2E3,
HILPDA, LSM3, RAB11FIP1, TACSTD2, SIVA1, CRYBG1, EGR1, CHKB, ORC1, MRTO4, FOLR1, G6PD, CCNA2, HMGCS1, GUK1, ATP5MG, SHCBP1, SEC61G, NCAPD3, EIF4E2, ZNF589, EGR2, ALDH3B2, CD1E, RGS10,
GPR88, RAB38, IL27RA, PLN, CKS2, SFRP1, VAMP8, ILF2, MARCO, DSG1, ASRGL1, GRWD1, SDF4, PCNA, NDUFS3, HEY1, TUBA1A, KMO, RFWD3, NRBP1, DNAJC15, DDOST, PXMP4, WDR26, TLCD3A,
SDF2L1, BMPR1A, CD99, POP7, SLC47A1, NUDT9, ISG20L2, CHERP, EPHX1, UGCG, HEY2, NDUFAB1, IER5, UBAP2L, SFTPD, PON3, LRP4, SCARB1, NDUFA9, L1CAM, ANO1, AQP4, NCAPD2, DDX47, MBOAT7,
SLC2A3, SSR3, DNAJA1, H1-2, S100A10, CFAP20, ENO1, LMO3, STIP1, S100A7, CAVIN1, COBL, PRDX4, MRPL20, EGLN3, NOTCH2, RTL8C, AAMP, TSPO, RRAS2, SERHL2, SLC15A2, ZNF207, FRMD4A, HAL,
ANAPC15, CXCR4, CMTM6, MCM5, APOC1, ZNF124, GNPTAB, SINHCAF, HABP2, GPX3, DIO2, NFIB, RNF125, ANGPT1, ZNF432, PIP, SFPQ, FHOD3, SLC61A1, BATF3, RFC2, TAF9B, ST3GAL5, FSCN1
